Organism: Homo sapiens
Source: Harmonizome dataset Tahoe Therapeutics Tahoe 100M Perturbation Atlas
Set type: drug perturbation
Association: gene-drug perturbation associations by differential expression of gene following drug perturbation
Measurement: gene expression by RNA-seq

Increased expression (100):
- CD55 (CD55 molecule (Cromer blood group))
- SIPA1L1 (signal induced proliferation associated 1 like 1)
- GLCCI1 (glucocorticoid induced 1)
- MAP4K4 (mitogen-activated protein kinase kinase kinase kinase 4)
- ARHGAP5 (Rho GTPase activating protein 5)
- PTPN12 (protein tyrosine phosphatase non-receptor type 12)
- CD44 (CD44 molecule (IN blood group))
- NTN4 (netrin 4)
- PITPNC1 (phosphatidylinositol transfer protein cytoplasmic 1)
- HMGA2 (high mobility group AT-hook 2)
- NRP1 (neuropilin 1)
- FNDC3B (fibronectin type III domain containing 3B)
- ZEB2 (zinc finger E-box binding homeobox 2)
- AKAP12 (A-kinase anchoring protein 12)
- HIPK2 (homeodomain interacting protein kinase 2)
- SERPINE2 (serpin family E member 2)
- PALM2AKAP2 (PALM2 and AKAP2 fusion)
- LHFPL2 (LHFPL tetraspan subfamily member 2)
- KYNU (kynureninase)
- HIVEP2 (HIVEP zinc finger 2)
- AKAP13 (A-kinase anchoring protein 13)
- ZBTB38 (zinc finger and BTB domain containing 38)
- NR3C1 (nuclear receptor subfamily 3 group C member 1)
- NAV2 (neuron navigator 2)
- ATP2B1 (ATPase plasma membrane Ca2+ transporting 1)
- NUMB (NUMB endocytic adaptor protein)
- VRK2 (VRK serine/threonine kinase 2)
- EHBP1 (EH domain binding protein 1)
- TFPI (tissue factor pathway inhibitor)
- PID1 (phosphotyrosine interaction domain containing 1)
- TPST1 (tyrosylprotein sulfotransferase 1)
- SRGAP1 (SLIT-ROBO Rho GTPase activating protein 1)
- EXT1 (exostosin glycosyltransferase 1)
- TFPI2 (tissue factor pathway inhibitor 2)
- VIM (vimentin)
- GAREM1 (GRB2 associated regulator of MAPK1 subtype 1)
- ZC3H12C (zinc finger CCCH-type containing 12C)
- DOCK5 (dedicator of cytokinesis 5)
- STRN3 (striatin 3)
- RPS6KA3 (ribosomal protein S6 kinase A3)
- TBL1XR1 (TBL1X/Y related 1)
- ITGA2 (integrin subunit alpha 2)
- S100A6 (S100 calcium binding protein A6)
- SNX9 (sorting nexin 9)
- VMP1 (vacuole membrane protein 1)
- BASP1 (brain abundant membrane attached signal protein 1)
- HIF1A (hypoxia inducible factor 1 subunit alpha)
- RNF24 (ring finger protein 24)
- RAP1B (RAP1B, member of RAS oncogene family)
- ANKRD28 (ankyrin repeat domain 28)
- MYO10 (myosin X)
- IQGAP1 (IQ motif containing GTPase activating protein 1)
- DOCK4 (dedicator of cytokinesis 4)
- TMEM131 (transmembrane protein 131)
- PMEPA1 (prostate transmembrane protein, androgen induced 1)
- SLC4A7 (solute carrier family 4 member 7)
- UBE2H (ubiquitin conjugating enzyme E2 H)
- WSB1 (WD repeat and SOCS box containing 1)
- TM4SF1 (transmembrane 4 L six family member 1)
- STK38L (serine/threonine kinase 38 like)
- CLMP (CXADR like cell adhesion molecule)
- ARHGAP42 (Rho GTPase activating protein 42)
- ANTXR2 (ANTXR cell adhesion molecule 2)
- TGM2 (transglutaminase 2)
- SEMA3C (semaphorin 3C)
- RBMS1 (RNA binding motif single stranded interacting protein 1)
- OXSR1 (oxidative stress responsive kinase 1)
- PDLIM5 (PDZ and LIM domain 5)
- ARID3B (AT-rich interaction domain 3B)
- STAT3 (signal transducer and activator of transcription 3)
- MAPK8 (mitogen-activated protein kinase 8)
- CYP1B1 (cytochrome P450 family 1 subfamily B member 1)
- OSMR (oncostatin M receptor)
- RASSF8 (Ras association domain family member 8)
- GRB10 (growth factor receptor bound protein 10)
- MBNL1 (muscleblind like splicing regulator 1)
- KSR1 (kinase suppressor of ras 1)
- MAN2A1 (mannosidase alpha class 2A member 1)
- IL6ST (interleukin 6 cytokine family signal transducer)
- MYC (MYC proto-oncogene, bHLH transcription factor)
- SMURF1 (SMAD specific E3 ubiquitin protein ligase 1)
- ITGAV (integrin subunit alpha V)
- ABCA1 (ATP binding cassette subfamily A member 1)
- ADD3 (adducin 3)
- HIP1 (huntingtin interacting protein 1)
- WWTR1 (WW domain containing transcription regulator 1)
- ZMYND8 (zinc finger MYND-type containing 8)
- AHI1 (Abelson helper integration site 1)
- MMAB (metabolism of cobalamin associated B)
- FNIP1 (folliculin interacting protein 1)
- SEMA3A (semaphorin 3A)
- EPS8 (EGFR pathway substrate 8, signaling adaptor)
- ZFC3H1 (zinc finger C3H1-type containing)
- MED13 (mediator complex subunit 13)
- GALNT1 (polypeptide N-acetylgalactosaminyltransferase 1)
- RGS17 (regulator of G protein signaling 17)
- NPC1 (NPC intracellular cholesterol transporter 1)
- TMSB10 (thymosin beta 10)
- TMEM87A (transmembrane protein 87A)
- UBE2E1 (ubiquitin conjugating enzyme E2 E1)

Decreased expression (100):
PDE4D, GAPDH, SDK1, CDH13, PSD3, ITPR1, CXCL8, GPC6, HSP90AB1, SERPINE1, AGAP1, FN1, TAS2R14, GPRC5A, RPS12, GALNT18, UBC, UBR5, KMT2C, NHS, PCBP2, ERRFI1, FAM13A, DDIT3, LRMDA,
IGFBP3, NAMPT, LRRFIP1, APBB2, PRELID2, MTSS1, TBC1D22A, HDAC4, NCOA7, CREB5, PLOD2, HSPA5, PDIA3, LIMCH1, CANX, ADAMTS6, COL7A1, SAMD9, EFCAB13, SLC6A6, MECOM, CFAP20DC, ATG7, PKM, MCL1,
GBE1, CDK14, BHLHE40, LOC112694756, FAM107B, HDLBP, SUPT3H, IMMP2L, RPL12, CA12, ENO1, MT2A, HNRNPA2B1, RPL23, FAM20C, BNIP3L, SCAPER, SYT1, TRPS1, RBPJ, IFI6, MYOF, FBN1, OS9, MXI1,
OGA, DYNC1H1, FAM162A, P4HA1, DST, MSRB3, OXR1, ZNF804A, AUH, SLC5A3, RSF1, RPL31, LDHA, MEF2A, LOX, STAT1, TSPAN5, RPL17-C18orf32, FRMPD4, SLC44A5, PHF21A, INPP4B, P4HB, PHLDA1, RPS2

Gene list: Aliskiren_NCI-H1792
Aliskiren perturbation in NCI-H1792 cell line (Tahoe Therapeutics)
